Organism: Homo sapiens
Source: Enrichr library LINCS L1000 Chem Pert
Set type: genes differentially expressed after treatment with a drug or compound
Resource: https://clue.io/

Up-regulated or higher (176):
ABAT, ABLIM1, ACKR3, AHNAK, AHNAK2, ALDH6A1, ANXA4, AOPEP, APBB2, ARMCX2, ASPN, ATF3, ATP1A2, ATP1B1, BCAM, BCL3, BEX1, BST2, BTBD3, C1R, C1RL, CAND2, CAPN1, CAPN3, CBLB,
CCDC92, CCN3, CD200, CD74, CDKN1C, CFB, CLIC3, COL18A1, COL3A1, CRYAB, CTSA, CXCR4, CYP4B1, DDR1, DDX17, DENND2B, DES, DKK3, DNAJB2, EFNA1, EFS, EPB41L1, ERBB2, ERBB3, F13A1,
FAXDC2, FCGBP, FEZ1, FGFR3, FKBP1B, FOSL2, FOXO1, FOXO4, FXYD3, GAS1, GMPR, GOLGA8A, GOLGA8B, GPC1, GSN, GSTA4, GULP1, H1-2, H2AC6, H2BC5, HCFC1R1, HLA-DPA1, HLA-DRA, HLA-DRB1, HLA-E,
IFI6, IFITM1, IGFBP5, INPPL1, IRF9, JUN, JUP, LGR5, LIMK2, MAF, MAGED2, MAGI2, MATN2, MECOM, MEF2C, METRN, MINDY1, MN1, MTSS1, MUC1, MVP, MXRA5, MYL9, MYLK, NCAM1,
NCOA1, NEAT1, NFIL3, NFKBIA, NOL3, NRCAM, NSG1, NUPR1, OBSL1, OLFML2A, ORAI3, OSBPL9, OSR2, PAM, PAN2, PBXIP1, PCP4, PDGFD, PDLIM1, PEG3, PGAP3, PIK3C2B, PIK3R1, PIR, PLEKHB1,
POLD4, PROM1, PRUNE2, PTN, PYCARD, RARRES2, RASSF2, RBP1, RETREG1, RGS1, RHOBTB1, RPL31, RTN2, SCGB1D2, SCGB2A1, SCRG1, SECISBP2L, SELENBP1, SEMA3B, SH3BGRL, SLC6A8, SMARCD3, SOX2, SOX4, SPATA20,
SPON2, SSPN, ST6GALNAC2, ST7, STON1, SULT1A1, TCF25, TM7SF2, TMCC1, TMOD1, TNNC1, TNNT1, TNS3, TOX, TPD52L1, TPP1, TPPP3, TRAPPC6A, TRIM2, TSPAN31, TTC39A, UCP2, WFDC1, WSB1, YPEL5,
ZFP36L2

Down-regulated or lower (143):
- ACSL1 (acyl-CoA synthetase long chain family member 1)
- AGTR1 (angiotensin II receptor type 1)
- ALDH1A3 (aldehyde dehydrogenase 1 family member A3)
- AMD1 (adenosylmethionine decarboxylase 1)
- ANP32E (acidic nuclear phosphoprotein 32 family member E)
- ATAD2 (ATPase family AAA domain containing 2)
- AURKA (aurora kinase A)
- AURKB (aurora kinase B)
- BIRC5 (baculoviral IAP repeat containing 5)
- BRCA1 (BRCA1 DNA repair associated)
- CCNA2 (cyclin A2)
- CD24 (CD24 molecule)
- CDC25A (cell division cycle 25A)
- CDC6 (cell division cycle 6)
- CDCA3 (cell division cycle associated 3)
- CDCA4 (cell division cycle associated 4)
- CDK1 (cyclin dependent kinase 1)
- CENPA (centromere protein A)
- CEP55 (centrosomal protein 55)
- CKS1B (CDC28 protein kinase regulatory subunit 1B)
- CKS2 (CDC28 protein kinase regulatory subunit 2)
- COL4A2 (collagen type IV alpha 2 chain)
- CXCL1 (C-X-C motif chemokine ligand 1)
- CXCL13 (C-X-C motif chemokine ligand 13)
- DCBLD2 (discoidin, CUB and LCCL domain containing 2)
- DDX21 (DExD-box helicase 21)
- DKK1 (dickkopf Wnt signaling pathway inhibitor 1)
- DTL (denticleless E3 ubiquitin protein ligase adapter)
- DUSP4 (dual specificity phosphatase 4)
- DUSP5 (dual specificity phosphatase 5)
- DUSP6 (dual specificity phosphatase 6)
- EIF4E (eukaryotic translation initiation factor 4E)
- EIF4EBP1 (eukaryotic translation initiation factor 4E binding protein 1)
- ENO1 (enolase 1)
- EPHA2 (EPH receptor A2)
- EREG (epiregulin)
- ETV1 (ETS variant transcription factor 1)
- ETV4 (ETS variant transcription factor 4)
- EXO1 (exonuclease 1)
- FABP5 (fatty acid binding protein 5)
- FEN1 (flap structure-specific endonuclease 1)
- FOSL1 (FOS like 1, AP-1 transcription factor subunit)
- FOXM1 (forkhead box M1)
- GAL (galanin and GMAP prepropeptide)
- GALNT14 (polypeptide N-acetylgalactosaminyltransferase 14)
- GINS2 (GINS complex subunit 2)
- GPRC5A (G protein-coupled receptor class C group 5 member A)
- GTSE1 (G2 and S-phase expressed 1)
- H2AZ1 (H2A.Z variant histone 1)
- HES1 (hes family bHLH transcription factor 1)
- HJURP (Holliday junction recognition protein)
- HMGA1 (high mobility group AT-hook 1)
- HMGA2 (high mobility group AT-hook 2)
- HMGB2 (high mobility group box 2)
- HNRNPAB (heterogeneous nuclear ribonucleoprotein A/B)
- HSP90AA1 (heat shock protein 90 alpha family class A member 1)
- HSPA8 (heat shock protein family A (Hsp70) member 8)
- IER3 (immediate early response 3)
- IGFBP3 (insulin like growth factor binding protein 3)
- IGFBP4 (insulin like growth factor binding protein 4)
- IGHD (immunoglobulin heavy constant delta)
- IGHM (immunoglobulin heavy constant mu)
- IGKV4-1 (immunoglobulin kappa variable 4-1)
- ITGB5 (integrin subunit beta 5)
- KIF14 (kinesin family member 14)
- KIF18B (kinesin family member 18B)
- KRT18 (keratin 18)
- LIF (LIF interleukin 6 family cytokine)
- LRRFIP1 (LRR binding FLII interacting protein 1)
- MAD2L1 (mitotic arrest deficient 2 like 1)
- MALL (mal, T cell differentiation protein like)
- MCM10 (minichromosome maintenance 10 replication initiation factor)
- MCM4 (minichromosome maintenance complex component 4)
- MCM7 (minichromosome maintenance complex component 7)
- MCUR1 (mitochondrial calcium uniporter regulator 1)
- MGLL (monoglyceride lipase)
- MKI67 (marker of proliferation Ki-67)
- MMP1 (matrix metallopeptidase 1)
- MRTO4 (MRT4 homolog, ribosome maturation factor)
- MT1X (metallothionein 1X)
- MTHFD2 (methylenetetrahydrofolate dehydrogenase (NADP+ dependent) 2, methenyltetrahydrofolate cyclohydrolase)
- MYBL1 (MYB proto-oncogene like 1)
- MYBL2 (MYB proto-oncogene like 2)
- NCAPG (non-SMC condensin I complex subunit G)
- NEIL3 (nei like DNA glycosylase 3)
- NEK2 (NIMA related kinase 2)
- NET1 (neuroepithelial cell transforming 1)
- NETO2 (neuropilin and tolloid like 2)
- NOP16 (NOP16 nucleolar protein)
- NPY1R (neuropeptide Y receptor Y1)
- NT5E (5'-nucleotidase ecto)
- PAICS (phosphoribosylaminoimidazole carboxylase and phosphoribosylaminoimidazolesuccinocarboxamide synthase)
- PBK (PDZ binding kinase)
- PDLIM5 (PDZ and LIM domain 5)
- PFKP (phosphofructokinase, platelet)
- PHLDA1 (pleckstrin homology like domain family A member 1)
- PHLDA2 (pleckstrin homology like domain family A member 2)
- PIP (prolactin induced protein)
- PLK1 (polo like kinase 1)
- PMAIP1 (phorbol-12-myristate-13-acetate-induced protein 1)
- PNP (purine nucleoside phosphorylase)
- POLR1G (RNA polymerase I subunit G)
- POLR3K (RNA polymerase III subunit K)
- PPARG (peroxisome proliferator activated receptor gamma)
- PPAT (phosphoribosyl pyrophosphate amidotransferase)
- RFC3 (replication factor C subunit 3)
- RRM2 (ribonucleotide reductase regulatory subunit M2)
- S100A9 (S100 calcium binding protein A9)
- SEH1L (SEH1 like nucleoporin)
- SFRP1 (secreted frizzled related protein 1)
- SHCBP1 (SHC binding and spindle associated 1)
- SLC20A1 (solute carrier family 20 member 1)
- SLCO4A1 (solute carrier organic anion transporter family member 4A1)
- SMC4 (structural maintenance of chromosomes 4)
- SPC25 (SPC25 component of NDC80 kinetochore complex)
- SPRY2 (sprouty RTK signaling antagonist 2)
- SPRY4 (sprouty RTK signaling antagonist 4)
- SPTAN1 (spectrin alpha, non-erythrocytic 1)
- SRSF7 (serine and arginine rich splicing factor 7)
- STK17A (serine/threonine kinase 17a)
- STX1A (syntaxin 1A)
- TACC3 (transforming acidic coiled-coil containing protein 3)
- TCL1A (TCL1 family AKT coactivator A)
- TFAM (transcription factor A, mitochondrial)
- TLR4 (toll like receptor 4)
- TM4SF1 (transmembrane 4 L six family member 1)
- TMEM158 (transmembrane protein 158)
- TNC (tenascin C)
- TOP2A (DNA topoisomerase II alpha)
- TPX2 (TPX2 microtubule nucleation factor)
- TRBC1 (T cell receptor beta constant 1)
- TRIP13 (thyroid hormone receptor interactor 13)
- TSPAN5 (tetraspanin 5)
- TYMS (thymidylate synthetase)
- UAP1 (UDP-N-acetylglucosamine pyrophosphorylase 1)
- UBE2C (ubiquitin conjugating enzyme E2 C)
- UBE2S (ubiquitin conjugating enzyme E2 S)
- UCK2 (uridine-cytidine kinase 2)
- UPP1 (uridine phosphorylase 1)
- WDHD1 (WD repeat and HMG-box DNA binding protein 1)
- YKT6 (YKT6 vesicular SNARE protein)
- YRDC (yrdC N6-threonylcarbamoyltransferase domain containing)
- ZWINT (ZW10 interacting kinetochore protein)

Gene list: LJP005 A375 24H-trametinib-0.37
